Set: Underlying Chromosome 17P Deletion-Driven GSE145190 1
Species: Mus musculus
Database: Enrichr library RNAseq Automatic GEO Signatures Mouse
Study: GSE145190
Set type: genes differentially expressed between conditions of a GEO RNA-seq study

Up-regulated or higher (250):
5031439G07Rik, Aars1, AC168977.1, Acly, Adam19, Adm, Aimp2, Ankrd13b, Ankrd49, Apol7c, Aprt, Por, Asns, Atg2b, Atp13a2, B4galnt1, Bak1, Baz2a, Bcar3, Bcl3, Bhlhe41, Blk, Bop1, Brd2, Bri3bp,
Cacnb3, Capns1, Carm1, Ccl22, Ccr7, Cct3, Cd22, Cd59b, Cd74, Cd79a, Cdc42se1, Cdip1, Cdipt, Chd3, Chd9, Chpf2, Chst10, Chst12, Chtf8, Cluh, Cnbd2, Coq4, Cox5b-ps, Cpsf4, Crtc2,
Ctdp1, Cx3cl1, Ddt, Dffa, Dhcr24, Dhcr7, Dnajb13, Dtx1, Dtx2, Dyrk2, Ehbp1l1, Ehd2, Ehmt2, Eif3b, Eif4ebp1, Elac2, Emc4, Emid1, Ergic1, Erf, Exosc2, Ezr, Fads2, Fam43a, Fbxo21,
Fdft1, Fdps, Ffar1, Flt3, Foxp4, Fscn1, Git1, Gm10076, Gm12435, Gm13326, Gm16042, Gm2541, Gm28053, Got1, Gpr171, Grap, Grk6, H2-Aa, H2-Ab1, H2-DMb2, H2-Eb1, Hars1, Hdgf, Herpud1, Hira,
Hmgcr, Hmgcs1, Hvcn1, Ighg3, Il17ra, Insm1, Irf2bp2, Irf2bpl, Itgb3, Jagn1, Jmjd6, Josd1, Klhdc3, Kxd1, Lad1, Larp1, Ldlr, Lgals9, Lrrc41, Lss, Lyl1, Lynx1, Bap1, Map4k1, Marchf9,
Mars1, Maz, Mdh2, Med9, Men1, Mid1ip1, Mif, Miga1, Mllt6, Mlxip, Mogs, Mrpl38, Msmo1, Mta1, Mthfd1, Mthfsd, Mvd, Mybbp1a, Myl4, Myo1e, Mzt2, Naa10, Nacc1, Ncdn, Ndufb4,
Ndufb8, Nectin1, Nfkb2, Noc4l, Myc, Nol9, Nop16, Npm3, Nr4a1, Nsdhl, Park7, Pde8a, Pebp1, Pes1, Pex14, Pfkp, Phf12, Phgdh, Pim2, Pkig, Plekho1, Plk2, Pou2af1, Ppp1ccb, Prag1,
Prmt1, Psmd3, Ptprs, Pygo2, Rangap1, Rasal1, Rasd1, Reln, Rfng, Rhobtb2, Rhobtb3, Rilpl2, Rpl21-ps8, Rps15, Rrp1, Ruvbl2, S1pr4, Sap18b, Serpina3g, Shisa8, Shmt1, Sidt2, Sigmar1, Slc19a1, Dda1,
Slc1a4, Slc35b2, Slc7a1, Slco4a1, Smim3, Snrnp40, Snrnp70, Sqle, Srebf2, Srm, St6galnac4, Stard4, Steap3, Stum, Syvn1, Tbl3, Tbrg4, Tcf3, Tgfbr2, Tgif2, Thap4, Tkt, Tmed4, Tmem132e, Tmem229b,
Tmprss3, Tnrc18, Traf7, Tuba1a, Ube2g2, Ube2m, Ube2s, Uchl1, Uqcr11, Usp36, Usp50, Vars1, Was, Wdr18, Whrn, Wrnip1, Xylt1, Yars1, Ydjc, Zfp598, Zfp64, Zfp703, Zmiz2, Zmym3, Znrd2

Down-regulated or lower (250):
Slbp, Ugt1a7c, Prkch, Ngp, Adgre1, Erg, Rpl30-ps3, Clec5a, Pgap1, Alox5ap, Grb7, F5, Ltbr, Flot2, Hk3, Olfm1, F10, Sh3pxd2b, Fcgr3, Erc1, Ccr5, Idh1, Creg1, Fgr, Cgas,
Mgst1, Gm12929, Sqor, Lamp2, Prtn3, Shtn1, Amotl1, Peli2, Slc25a13, Ifi211, Vsir, Pid1, Clec12a, Cd33, Chpt1, Ifitm2, Rin2, Gm43498, Dnase1l1, Fcgr1, Anxa2, Pdcd4, Epha5, Gda, Cln8,
Myo1f, Rab11fip5, Tlr2, IL1F9, Cd300lb, Csf3r, Emb, Gsr, Pilra, Sirpb1c, Ssc5d, Tlr13, Evi2a, Cd302, Atp10b, Sort1, Ly6a2, Abcd2, Mmp8, Fpr2, C1rl, Anxa1, Slc35e4, Ptpro, Niban1,
Lcn2, Rab32, Dnajb14, Ifitm6, Cers6, Vcan, Dpep2, Clec4a1, Hacd4, Aldh7a1, Itga1, Cfb, Eea1, Tfec, Gatm, Lgals3, Acp3, Ctnnd1, Prrg4, Cd300lf, Cysltr1, Hp, Tgfbi, Atp1a3, Tnfaip2,
Axl, Nfam1, Soat1, Papss2, Sirpa, Chil3, Rnf217, Elane, Dram1, Rarg, Ccr1, Ltf, Dntt, Hmgb1-ps7, Tlr8, Slc16a3, Lcp2, Spint1, Gpr141, Cebpa, Sulf2, Slc25a24, Cebpb, Camp, Ctsl,
Ctdspl, Naip2, Il6st, Nfe2, Cebpd, Ly6c2, Rab3il1, Mpeg1, Itgam, Plekhg1, Oasl2, Abcg1, Anxa5, Xdh, Ptpn14, Otulinl, Mefv, Esco1, AI607873, Crlf1, Lrp1, S100a4, Nrp2, Arrdc4, Clec4a3,
Ppm1h, Lyz2, Ms4a6d, Pdzd2, App, Ccr2, Lpl, Nrp1, Hps3, Slfn9, Lilrb4a, Emp1, Pygl, Arhgef37, Gpnmb, Met, Atp11a, Ms4a4b, Kank2, C3, Gm15772, Dmxl2, S100a9, B4galt6, Fcer1g,
Fas, Igsf6, Dst, Slc16a10, Ly6i, Clec4a2, Gldc, Atp8b4, Saa3, Tspan13, Dock1, Tpd52, Scamp1, Mtus1, Mcub, F13a1, Stab1, Stom, Ccl9, Ctsc, Mcemp1, Apobr, Mboat1, Serinc1, Smpdl3a,
Clec4e, Fn1, Emilin2, Hif1a, Trgc3, Enpep, Rbm47, Acadsb, Tmed2b, Mcf2l, Adgre4, Cd68, Aoah, Rpl23a-ps3, Bin2, Ptger3, Epcam, Smpdl3b, Tmem59l, Msr1, Ap1s2, Thbs1, Taldo1, Dnajc10, Itgb5,
Csf1r, Myh10, Anxa4, Fes, Fnip2, Abr, Slfn1, GM21750, Lbp, Sgms2, S100a8, Hnrnpll, Pla2g7, Ctsg, Etfrf1, Pirb, Tnfrsf1a, Tyrobp, Ppfia4, 9930111J21Rik2, Ifi204, Arpp21, Rnd3, Ms4a6c, Ndc80
